AE-94-ZD47_0.01uM
Homo sapiens, Harmonizome dataset NIBR DRUG-seq U2OS MoA Box Gene Expression Profiles

Dose=0.01uM, SB 203580, p38 MAPK Inhibitors;Stress-Activated Protein (SAP/Jun) Kinase Inhibitors;Calcium Channel Activators targeting MAPK14, CSNK1D, GAK, MAPK11, MAPK12, RIPK2 (Novartis, 176155)

Link: https://pubchem.ncbi.nlm.nih.gov/compound/176155
Set type: drug perturbation
Association: gene-drug perturbation associations by differential expression of gene following drug perturbation
Measurement: gene expression by RNA-seq

Increased expression (1):
- CCNI (cyclin I)
